ETC-206_NCI-H1573
Homo sapiens, Harmonizome dataset Tahoe Therapeutics Tahoe 100M Perturbation Atlas

ETC-206 perturbation in NCI-H1573 cell line (Tahoe Therapeutics)

Set type: drug perturbation
Association: gene-drug perturbation associations by differential expression of gene following drug perturbation
Measurement: gene expression by RNA-seq

Increased expression (100):
- GAPDH (glyceraldehyde-3-phosphate dehydrogenase)
- HSP90AA1 (heat shock protein 90 alpha family class A member 1)
- SEMA3C (semaphorin 3C)
- SLTM (SAFB like transcription modulator)
- ENO1 (enolase 1)
- CPE (carboxypeptidase E)
- STC1 (stanniocalcin 1)
- MCL1 (MCL1 apoptosis regulator, BCL2 family member)
- LDHA (lactate dehydrogenase A)
- CXCL8 (C-X-C motif chemokine ligand 8)
- DOCK5 (dedicator of cytokinesis 5)
- CEMIP (cell migration inducing hyaluronidase 1)
- PKM (pyruvate kinase M1/2)
- ELL2 (elongation factor for RNA polymerase II 2)
- GRAMD1B (GRAM domain containing 1B)
- HSPA8 (heat shock protein family A (Hsp70) member 8)
- TXNRD1 (thioredoxin reductase 1)
- PM20D1 (peptidase M20 domain containing 1)
- NSUN6 (NOP2/Sun RNA methyltransferase 6)
- ERRFI1 (ERBB receptor feedback inhibitor 1)
- LMO7 (LIM domain 7)
- ARIH1 (ariadne RBR E3 ubiquitin protein ligase 1)
- EIF2AK2 (eukaryotic translation initiation factor 2 alpha kinase 2)
- FTH1 (ferritin heavy chain 1)
- ACTG1 (actin gamma 1)
- DSCAM (DS cell adhesion molecule)
- NR3C1 (nuclear receptor subfamily 3 group C member 1)
- HSP90AB1 (heat shock protein 90 alpha family class B member 1)
- ATP2B1 (ATPase plasma membrane Ca2+ transporting 1)
- BZW1 (basic leucine zipper and W2 domains 1)
- PCBP2 (poly(rC) binding protein 2)
- RPS3 (ribosomal protein S3)
- STAT1 (signal transducer and activator of transcription 1)
- PARP14 (poly(ADP-ribose) polymerase family member 14)
- LRP1B (LDL receptor related protein 1B)
- CES1 (carboxylesterase 1)
- PHLDA1 (pleckstrin homology like domain family A member 1)
- HIVEP2 (HIVEP zinc finger 2)
- ADAR (adenosine deaminase RNA specific)
- PABPC1 (poly(A) binding protein cytoplasmic 1)
- AREG (amphiregulin)
- NFKB1 (nuclear factor kappa B subunit 1)
- MT2A (metallothionein 2A)
- EFNA5 (ephrin A5)
- ACSL3 (acyl-CoA synthetase long chain family member 3)
- HSPD1 (heat shock protein family D (Hsp60) member 1)
- BIRC3 (baculoviral IAP repeat containing 3)
- LOC102724023 (glutamine amidotransferase class 1 domain containing 3B)
- POTEF (POTE ankyrin domain family member F)
- PITPNC1 (phosphatidylinositol transfer protein cytoplasmic 1)
- EXT1 (exostosin glycosyltransferase 1)
- RNF213 (ring finger protein 213)
- FZR1 (fizzy and cell division cycle 20 related 1)
- TRIP12 (thyroid hormone receptor interactor 12)
- LOC112694756 (uncharaterized LOC112694756)
- DSPP (dentin sialophosphoprotein)
- SOD2 (superoxide dismutase 2)
- AHNAK (AHNAK nucleoprotein)
- MYOF (myoferlin)
- SP100 (SP100 nuclear body protein)
- UBE2D3 (ubiquitin conjugating enzyme E2 D3)
- ATP1B3 (ATPase Na+/K+ transporting subunit beta 3)
- SRGAP1 (SLIT-ROBO Rho GTPase activating protein 1)
- RPL3 (ribosomal protein L3)
- BMP6 (bone morphogenetic protein 6)
- FNDC3A (fibronectin type III domain containing 3A)
- PLOD2 (procollagen-lysine,2-oxoglutarate 5-dioxygenase 2)
- SIK3 (SIK family kinase 3)
- GPRC5A (G protein-coupled receptor class C group 5 member A)
- YWHAZ (tyrosine 3-monooxygenase/tryptophan 5-monooxygenase activation protein zeta)
- ABL2 (ABL proto-oncogene 2, non-receptor tyrosine kinase)
- BCAR3 (BCAR3 adaptor protein, NSP family member)
- S100A10 (S100 calcium binding protein A10)
- ADAM9 (ADAM metallopeptidase domain 9)
- IRS2 (insulin receptor substrate 2)
- HOMER1 (homer scaffold protein 1)
- EIF4G2 (eukaryotic translation initiation factor 4 gamma 2)
- TPM3 (tropomyosin 3)
- PRRC2C (proline rich coiled-coil 2C)
- AGO2 (argonaute RISC catalytic component 2)
- CAV2 (caveolin 2)
- B2M (beta-2-microglobulin)
- APLP2 (amyloid beta precursor like protein 2)
- EEF2 (eukaryotic translation elongation factor 2)
- CSNK1E (casein kinase 1 epsilon)
- MX1 (MX dynamin like GTPase 1)
- CALM1 (calmodulin 1)
- RPL4 (ribosomal protein L4)
- SFPQ (splicing factor proline and glutamine rich)
- ETS1 (ETS proto-oncogene 1, transcription factor)
- ITGA2 (integrin subunit alpha 2)
- EIF4A1 (eukaryotic translation initiation factor 4A1)
- SQOR (sulfide quinone oxidoreductase)
- ANKRD12 (ankyrin repeat domain 12)
- PDE4D (phosphodiesterase 4D)
- APP (amyloid beta precursor protein)
- RPS4X (ribosomal protein S4 X-linked)
- MYL6 (myosin light chain 6)
- ST14 (ST14 transmembrane serine protease matriptase)
- RALGAPA1 (Ral GTPase activating protein catalytic subunit alpha 1)

Decreased expression (100):
- EGFR (epidermal growth factor receptor)
- NDRG1 (N-myc downstream regulated 1)
- HSPA5 (heat shock protein family A (Hsp70) member 5)
- PTPRM (protein tyrosine phosphatase receptor type M)
- HSP90B1 (heat shock protein 90 beta family member 1)
- NABP1 (nucleic acid binding protein 1)
- THSD4 (thrombospondin type 1 domain containing 4)
- H1-0 (H1.0 linker histone)
- CD55 (CD55 molecule (Cromer blood group))
- ASPH (aspartate beta-hydroxylase)
- TMEM165 (transmembrane protein 165)
- CAMTA1 (calmodulin binding transcription activator 1)
- SLC7A11 (solute carrier family 7 member 11)
- KCNMA1 (potassium calcium-activated channel subfamily M alpha 1)
- INTS6 (integrator complex subunit 6)
- TAS2R14 (taste 2 receptor member 14)
- DNAJC3 (DnaJ heat shock protein family (Hsp40) member C3)
- RIMS2 (regulating synaptic membrane exocytosis 2)
- HDLBP (high density lipoprotein binding protein)
- RAB1A (RAB1A, member RAS oncogene family)
- ZFAND3 (zinc finger AN1-type containing 3)
- EGR1 (early growth response 1)
- WSB1 (WD repeat and SOCS box containing 1)
- OSMR (oncostatin M receptor)
- GBE1 (1,4-alpha-glucan branching enzyme 1)
- DDX17 (DEAD-box helicase 17)
- NCOA2 (nuclear receptor coactivator 2)
- PATJ (PATJ crumbs cell polarity complex component)
- MAP3K20 (mitogen-activated protein kinase kinase kinase 20)
- BRWD3 (bromodomain and WD repeat domain containing 3)
- AGAP1 (ArfGAP with GTPase domain, ankyrin repeat and PH domain 1)
- GM2A (ganglioside GM2 activator)
- ARHGAP32 (Rho GTPase activating protein 32)
- EHBP1 (EH domain binding protein 1)
- SLC35F3 (solute carrier family 35 member F3)
- MAML3 (mastermind like transcriptional coactivator 3)
- CELSR1 (cadherin EGF LAG seven-pass G-type receptor 1)
- ANKRD10 (ankyrin repeat domain 10)
- HMGA1 (high mobility group AT-hook 1)
- GSK3B (glycogen synthase kinase 3 beta)
- POLR2A (RNA polymerase II subunit A)
- KDM5B (lysine demethylase 5B)
- FNDC3B (fibronectin type III domain containing 3B)
- FNIP1 (folliculin interacting protein 1)
- SPIRE1 (spire type actin nucleation factor 1)
- NEBL (nebulette)
- RBPJ (recombination signal binding protein for immunoglobulin kappa J region)
- RIN2 (Ras and Rab interactor 2)
- KDM3A (lysine demethylase 3A)
- ANKHD1 (ankyrin repeat and KH domain containing 1)
- PPP2R2C (protein phosphatase 2 regulatory subunit Bgamma)
- SEC24D (SEC24 homolog D, COPII component)
- TMOD3 (tropomodulin 3)
- WASF2 (WASP family member 2)
- BBX (BBX high mobility group box domain containing)
- BRWD1 (bromodomain and WD repeat domain containing 1)
- CEACAM5 (CEA cell adhesion molecule 5)
- IGFBP3 (insulin like growth factor binding protein 3)
- SRP54 (signal recognition particle 54)
- UGDH (UDP-glucose 6-dehydrogenase)
- NDE1 (nudE neurodevelopment protein 1)
- PCED1B (PC-esterase domain containing 1B)
- BRIP1 (BRCA1 interacting DNA helicase 1)
- GCLC (glutamate-cysteine ligase catalytic subunit)
- FLNB (filamin B)
- UGGT2 (UDP-glucose glycoprotein glucosyltransferase 2)
- SQSTM1 (sequestosome 1)
- SUMF1 (sulfatase modifying factor 1)
- ANKRD11 (ankyrin repeat domain 11)
- RABGAP1L (RAB GTPase activating protein 1 like)
- AGR2 (anterior gradient 2, protein disulphide isomerase family member)
- FOXO3 (forkhead box O3)
- UBAC2 (UBA domain containing 2)
- PRKCA (protein kinase C alpha)
- ZC3H11A (zinc finger CCCH-type containing 11A)
- RASA2 (RAS p21 protein activator 2)
- CERT1 (ceramide transporter 1)
- CCNL1 (cyclin L1)
- PPP1R15B (protein phosphatase 1 regulatory subunit 15B)
- LRRFIP1 (LRR binding FLII interacting protein 1)
- TRAPPC12 (trafficking protein particle complex subunit 12)
- P4HB (prolyl 4-hydroxylase subunit beta)
- ABCC1 (ATP binding cassette subfamily C member 1 (ABCC1 blood group))
- LARP1B (La ribonucleoprotein 1B)
- OGA (O-GlcNAcase)
- ZCCHC7 (zinc finger CCHC-type containing 7)
- MMAB (metabolism of cobalamin associated B)
- HM13 (histocompatibility minor 13)
- WDR45B (WD repeat domain 45B)
- TXNDC11 (thioredoxin domain containing 11)
- UPP1 (uridine phosphorylase 1)
- FRYL (FRY like transcription coactivator)
- NFKBIZ (NFKB inhibitor zeta)
- MAP4 (microtubule associated protein 4)
- GOLGA3 (golgin A3)
- WDR49 (WD repeat domain 49)
- SBF2 (SET binding factor 2)
- SEC22A (SEC22 homolog A, vesicle trafficking protein)
- FUS (FUS DNA/RNA binding protein)
- NIBAN1 (niban apoptosis regulator 1)
